GSE178292 0 V 3 MELPHALAN HUMAN
Homo sapiens, Enrichr library RummaGEO DrugPerturbations 2025

Study: GSE178292
Set type: genes differentially expressed after treatment with a drug or compound
Resource: https://rummageo.com/

Up-regulated or higher (1446):
AARS1 ABCB6 ABHD3 ABHD4 ACAD8 ACBD7 ACD ACOX1 ACR ADI1 ADM2 ADO ADPRM AFMID AGBL3 AHNAK AIM2 AJUBA AK3 AKAP5 AKAP8 AKIRIN2 AKR7A2 ALAD ALAS1
ALDH1L2 ALDH9A1 ALKBH2 ALKBH5 ALOX5AP ALX1 AMACR AMDHD1 AMH AMMECR1L ANGEL2 ANKDD1A ANKLE2 ANKRA2 ANKRD10 ANKRD13D ANKRD9 ANXA1 ANXA5 AOC2 AOC3 AP1S2 AP3M2 AP3S2 APLN
APOL6 ARF6 ARGLU1 ARHGEF16 ARPC5L ARRDC3 ASAH1 ASB7 ASF1B ASH2L ASIC3 ASNS ASPHD2 ASS1 ASTE1 ASTL ATF3 ATF4 ATF7IP2 ATG12 ATG16L2 ATG2A ATL3 ATMIN ATP1B1
ATP1B2 ATP23 ATP6V1B2 ATPAF2 ATRIP ATXN2L AUNIP AVIL AVPI1 B3GNT4 BAAT BACC1 BATF3 BBC3 BBS1 BCL10 BCL11B BCL2L11 BCL2L15 BCL6 BCL7C BCLAF1 BCOR BDH2 BEND6
BID BIN2 BIRC2 BIRC3 BLOC1S2 BMF BMP4 BMP8B BNIP2 BNIPL BORCS8-MEF2B BRD2 BRD3 BRD8 BRIP1 BRPF3 BSDC1 BTF3L4 BTG3 BUD13 BUD31 C11orf96 C12orf60 C12orf76 C14orf119
C17orf58 C17orf75 C1orf116 C1orf162 C1orf216 C1orf53 C1orf74 C1QTNF9B C1R C2orf66 C2orf68 C4orf46 C5AR2 C5orf24 C6orf89 C8orf76 C9orf152 C9orf78 CA14 CABLES2 CACNB3 CALCOCO1 CALCOCO2 CALM1 CALM3
CALML4 CAMLG CAMSAP3 CARD14 CARS1 CASP2 CASP8AP2 CAV2 CBX2 CBX4 CBX5 CBX6 CBX8 CC2D1A CC2D1B CCDC127 CCDC134 CCDC157 CCDC174 CCDC24 CCDC28A CCDC62 CCDC71L CCNB1IP1 CCNDBP1
CCNE1 CCNE2 CCNG1 CCNG2 CCNL1 CCNL2 CCNT1 CCNT2 CD55 CD59 CDC23 CDC42EP3 CDC42EP4 CDC6 CDCA5 CDH24 CDK11B CDK2 CDKN2A CDKN2AIP CDKN2B CDPF1 CEACAM21 CEBPB CEBPG
CEL CENATAC CENPQ CENPV CEP57 CFAP184 CFAP20 CFLAR CGGBP1 CHAC1 CHAF1A CHAF1B CHAMP1 CHDH CHERP CHKB CHMP1B CHRNA3 CIBAR1 CITED2 CKMT1A CLASP1 CLBA1 CLCN7 CLDN12
CLIP3 CLN5 CMC4 CMTM2 CNNM3 CNNM4 CNOT12 CNOT8 CNPY2 COA5 COG1 COG8 COL1A1 COL6A1 COL9A3 COLEC11 COLEC12 COMMD3 COQ10A COQ8A CORO6 CPLX4 CPM CPNE1 CPSF6
CPT1B CRABP2 CRB3 CREBZF CREG1 CRKL CRTAC1 CRYGS CSAD CSRNP2 CSRP1 CSTB CSTF3 CTNNB1 CTSK CTSL CYB561A3 CYB5R1 CYP21A2 CYP2R1 CYP2U1 CYP51A1 CYTH2 CZIB DAPP1
DAXX DBNDD1 DBR1 DCAF10 DCAF15 DCAF8 DCLRE1A DCLRE1B DCP1B DCUN1D2 DDB2 DDX20 DDX27 DEGS1 DGCR8 DGUOK DHCR24 DHCR7 DHFR DHRS1 DHRS4 DHRS7 DIS3 DLL4 DLX1
DMPK DMTF1 DNAAF1 DNAAF6 DNAJC27 DNALI1 DNASE2 DPF2 DTX3 DTX3L DUSP14 DUSP28 DUSP6 DUT DYNC2I2 DYNLL2 DYNLRB1 DYRK1B DYRK3 E2F2 E2F6 E2F7 E2F8 EAPP ECHDC2
ECM1 EDEM1 EEF1AKMT3 EEF1B2 EGR1 EGR3 EIF1 EIF1AD EIF2AK1 EIF2B1 EIF2S2 EIF3F EIF3L EIF4A3 EIF4B EIF4EBP2 EIF6 ELAC1 ELMOD3 ELOB ELOF1 EME1 ENO3 ENOSF1 EPC1
EPDR1 ERBB3 ERCC5 ERG28 ERICH2 ERRFI1 ERVW-1 ESYT3 ETV3 ETV5 EXO1 EXOSC8 EXOSC9 EXTL2 F11R F12 FADS2 FAH FAHD2A FAM107B FAM110A FAM111A FAM111B FAM161A FAM217B
FAM219B FAM220A FAM229A FAM234A FAM43A FAM53C FAM76A FAM76B FAM8A1 FAN1 FANCE FASN FBXL12 FBXL16 FBXL3 FBXO22 FBXO27 FBXO32 FBXO40 FBXO44 FBXO48 FBXO5 FBXW2 FBXW9 FCER1G
FCHSD1 FDFT1 FDPS FEM1C FEN1 FEZF1 FIGNL1 FKBP7 FLCN FLNA FN3K FN3KRP FNTA FOS FOSB FOSL1 FOSL2 FOXA1 FOXC1 FOXJ2 FRAT2 FRG1 FRMD8 FTH1 FUCA1
FZD1 FZD4 FZD7 GAA GABRG1 GABRQ GABRR2 GADD45B GARS1 GART GATM GCC1 GCLC GCNA GCSAM GFI1 GGA2 GGCX GIGYF1 GINS3 GIT1 GIT2 GJA3 GJB2 GLO1
GLYAT GLYR1 GMFG GNAT2 GNL1 GNPTG GNRH1 GORAB GORASP1 GPATCH3 GPC4 GPR137 GPR18 GPR83 GPT2 GPX4 GRIA4 GRPEL2 GSDMA GSDMB GSKIP GSTM2 GSTM3 GTF2F1 GTF2IRD2B
GTF3C4 GUCA1B GUSB GZF1 H2AJ HADH HAPSTR1 HAUS3 HAUS5 HBP1 HCN3 HCRT HDAC5 HEATR6 HECA HESX1 HEXB HEXIM1 HHEX HIF1AN HINFP HLA-DOB HLA-E HMCES HMGCL
HMGCR HMGCS1 HMOX1 HNF1B HNRNPF HOATZ HOXB2 HOXB3 HOXB7 HOXC9 HP1BP3 HROB HSD17B7 HSPA12B HVCN1 HYAL3 HYLS1 IARS1 IBA57 ICAM1 ICAM5 ICMT ID2 IDH1 IDH2
IDI1 IER2 IER3 IER5 IER5L IFITM1 IFNGR1 IFNGR2 IFRD1 IGIP IGSF8 IL11 IL12RB2 IL17D IL17F IL17RB IL17RE IL18BP IMPDH2 INF2 ING1 ING4 INPP1 INPP5B INSIG1
INTS15 INTS6L IP6K2 IQCC IRF2BP2 IRF2BPL IRF5 IRF9 ISCU ISG20 ITGB7 ITM2C ITPRID2 ITPRIP JDP2 JOSD1 JUN KANK2 KANSL2 KAT14 KAT7 KCND1 KCND3 KCNE2 KCNH7
KCNJ14 KCTD2 KCTD6 KDM4A KDSR KHDC1 KHDC4 KHNYN KHSRP KIAA2012 KIF17 KIF21B KIF5A KIFBP KLF10 KLF11 KLF5 KLF6 KLF9 KLHL11 KLHL15 KLHL24 KLHL28 KLHL42 KRCC1
KRTCAP3 LANCL1 LASP1NB LCT LCTL LEFTY1 LENG8 LETM2 LGALSL LGI4 LILRB1 LIN7B LITAF LMBR1 LMBR1L LMNA LMO4 LOC102724560 LONP1 LONRF1 LRATD2 LRIG1 LRR1 LRRC37B LRRC3C
LRRC45 LRRC57 LRTM3 LSM11 LSM8 LTB4R LUC7L LY6G5B LY6G5C LY9 LYSMD1 MAD2L1BP MAFG MAN2A2 MAN2B1 MAN2B2 MAP1B MAP1LC3B MAP1S MAP3K12 MAP3K6 MAPK7 MARCKSL1 MARF1 MARS1
MARVELD2 MASP2 MASTL MAT2B MATCAP1 MAU2 MBD4 MBIP MBLAC2 MCEE MCL1 MCM10 MCM3 MCM4 MCM6 MCOLN1 MCTP1 MED18 MED20 MED25 MED26 MED28 MED31 MEIOC MEPCE
METTL17 METTL6 MEX3B MEX3D MFGE8 MGAT4B MGME1 MIA3 MIB2 MICA MICALL2 MICB MID1IP1 MIDN MIER3 MISP3 MITD1 MKI67 MKRN1 MLLT11 MMACHC MMP28 MNT MOAP1 MOBP
MON1B MORN4 MOSPD3 MPPE1 MRFAP1L1 MRI1 MRM2 MROH6 MRPL44 MRPL49 MRPL58 MRPL9 MSANTD2 MSH4 MSL1 MSL3 MSMO1 MTCH1 MTG2 MTHFD2 MTNAP1 MTO1 MTURN MTX1 MVD
MXD1 MXD4 MYB MYBL1 MYCL MYD88 MYL12A N4BP2L1 NAALAD2 NANOS1 NAPEPLD NARS1 NATD1 NBPF4 NBPF6 NBR1 NCBP3 NCKIPSD NDRG1 NDST2 NEIL1 NETO2 NFE2L1 NFKB2 NFKBIA
NFKBIZ NHLH1 NIM1K NIPSNAP3A NIPSNAP3B NISCH NKAP NKAPD1 NKRF NKTR NLRP7 NMNAT1 NOB1 NOC2L NOL8 NOP53 NOPCHAP1 NPC2 NPHP3 NPIPA2 NPIPA8 NPIPB9 NPL NPPC NQO1
NQO2 NR1D2 NR4A1 NR4A2 NR4A3 NRARP NRBF2 NRN1L NSMCE3 NSUN4 NUDT1 NUDT15 NUDT16 NUDT17 NUDT5 NUFIP2 NUMBL NUP42 NUP62 NXF1 NXPH4 OAS1 OAT OGFOD1 OGFRL1
OMG OPN3 OPTN OR5K2 OR7D2 OSBP OSBPL1A OSBPL7 OSER1 OSGIN2 OSR2 OTUD1 OTUD3 OTX1 OVGP1 P2RX1 P2RY1 PA2G4 PABPC1L PALB2 PANK2 PANK4 PAQR6 PARD6B PARD6G
PARP2 PARP6 PATL1 PCDH12 PCF11 PCK2 PCNA PCOLCE PCSK6 PCYOX1L PCYT2 PDCD4 PDPK1 PDPR PDZK1 PEA15 PEG10 PELO PEX11B PEX13 PEX26 PGBD1 PGRMC1 PHF1 PHF12
PHF13 PHGDH PHLDA1 PIDD1 PIERCE2 PIGW PIK3C2B PIK3IP1 PILRA PIP4K2B PIP4K2C PIP4P1 PIP5KL1 PITHD1 PKD1L3 PKD2L1 PLA2G10 PLAC8L1 PLAGL2 PLCG1 PLEKHF2 PLEKHO2 PLIN2 PLLP PLPBP
PLPP6 PLRG1 PLXNA3 PM20D2 PMAIP1 PMEPA1 PMM1 PNISR PNKD PNPLA3 PNRC1 POFUT1 POGK POGLUT1 POLE POLGARF POLH POLI POLR1D POLR1E POLR2A POLR2I POU4F1 POU5F1 POU6F1
PPCS PPIL3 PPM1M PPM1N PPOX PPP1R12C PPP1R15A PPP1R15B PPT1 PRDM1 PRDM4 PRDX1 PRKAB1 PRKAB2 PRKRA PRMT2 PROSER1 PRPF38A PRPF39 PRPF4 PRRG4 PRSS35 PRXL2C PSAT1 PSG1
PSMC3IP PSPH PSTK PTCH1 PTGR3 PUS3 PXMP4 PYGM RAB11FIP1 RAB22A RAB29 RAB33B RAB5B RAB6B RAD54L RALGDS RAPGEF3 RAPGEFL1 RASD1 RASGEF1A RASGRP4 RASL11A RASL11B RBBP4 RBBP6
RBM15 RBM22 RBM4 RBM48 RBM4B RBM8A RCBTB1 RCBTB2 RCC2 RCOR2 RCOR3 RDH10 RDH11 RDH13 REC8 RELA RELB RELT RER1 RETREG1 RETSAT REXO2 RFC4 RFC5 RFNG
RGS17 RGS2 RGS9BP RHBDD2 RHBDL1 RHEBL1 RHOF RHOV RIBC2 RIN1 RIOK2 RIPK1 RIPK2 RMI1 RMND1 RMND5B RNASE7 RNASEH1 RNASEH2A RND1 RNF103 RNF114 RNF139 RNF146 RNF166
RNF168 RNF187 RNF19B RNF220 RNF25 RNF44 RNF7 RNF8 RNMT RP9 RPAIN RPL14 RPL15 RPL17-C18orf32 RPL3 RPL32 RPL37 RPL38 RPL6 RPP14 RPP38 RPS24 RPS27 RPS5 RPS6
RPS7 RRM1 RSL24D1 RSRP1 RTL10 RUNDC1 RUSC1 RWDD2B RXRB SAGE1 SAP18 SAP30BP SAP30L SARS1 SAV1 SAXO4 SBK1 SBSN SC5D SCD SCG5 SCO1 SCO2 SDCBP SDHA
SDHAF4 SEC31B SECISBP2 SEMA3G SEMA7A SERTAD1 SESN2 SETD6 SETDB2 SGCB SGSH SH2B3 SH3BP2 SH3D19 SHC1 SHMT2 SHOX2 SIAE SIAH1 SIAH2 SIAH3 SIRT1 SIRT2 SIRT4 SIX4
SKA1 SLBP SLC10A3 SLC12A8 SLC1A4 SLC1A5 SLC20A1 SLC25A1 SLC25A15 SLC25A18 SLC25A3 SLC25A34 SLC25A4 SLC26A11 SLC29A3 SLC2A11 SLC2A3 SLC30A1 SLC35E2B SLC38A1 SLC38A2 SLC38A3 SLC39A5 SLC3A2 SLC40A1
SLC43A1 SLC61A1 SLC6A20 SLC6A8 SLC6A9 SLC7A11 SLC7A5 SLC9A1 SLF2 SLFN5 SLU7 SMAD4 SMARCE1 SMG8 SMIM14 SMIM19 SMIM26 SMPDL3B SMYD4 SNAI2 SNAP29 SNIP1 SNN SNORC SNRNP48
SNRNP70 SOAT2 SOD2 SOWAHC SOX9 SPATA33 SPINT1 SPMIP1 SPON2 SPRING1 SPTAN1 SPTY2D1 SQLE SQSTM1 SRD5A1 SREBF2 SRGN SRR SRRM2 SRRT SRSF11 SRSF2 SRSF4 SRSF5 SRSF6
SSX2B STARD5 STARD7 STAT2 STC2 STEAP1 STIL STK35 STK39 STMN1 STOML1 STX11 STXBP2 SUGP1 SUPT16H SUPT7L SURF6 SYF2 SYNE4 SYNGR3 SYNM TAC3 TADA2B TAF8 TAF9
TAOK2 TARS1 TAX1BP3 TBC1D17 TBC1D20 TBC1D24 TBC1D3D TBCB TBCC TBCCD1 TBP TCF19 TELO2 TENT5A TEPSIN TERF2 TES TFAP2A TFE3 TGOLN2 THAP10 THAP2 THEM4 THRAP3 THRSP
TICAM1 TICRR TIFA TIMM44 TIRAP TJAP1 TM2D3 TM4SF19 TMBIM6 TMED6 TMED7-TICAM2 TMEM120A TMEM128 TMEM139 TMEM140 TMEM154 TMEM169 TMEM18 TMEM183A TMEM222 TMEM269 TMEM31 TMEM43 TMEM59 TMEM74
TMEM80 TMEM81 TMEM89 TMEM91 TMOD1 TMSB10 TMX4 TNFAIP1 TNFAIP3 TNFAIP8L2-SCNM1 TNFRSF10B TNFRSF10D TNFRSF13C TNFRSF14 TNFRSF1A TNFSF13B TNIP2 TOB1 TOB2 TOP3A TOPORS TOR1A TOR1B TOR2A TP53
TP53INP2 TPBG TPM3 TPRG1L TPT1 TRAF3IP2 TRAF6 TREX1 TRIB1 TRIB2 TRIB3 TRIM13 TRIM21 TRIM25 TRIM26 TRIM27 TRIM31 TRIM35 TRIM38 TRIM4 TRIM45 TRIM52 TRIM66 TRIM68 TRIOBP
TRIP6 TRMT112 TRMT5 TRNAU1AP TRNT1 TRPC5 TSC22D2 TSC22D3 TSPAN3 TSPAN31 TSPOAP1 TSPY10 TSPYL1 TSPYL2 TSR2 TSSK3 TTC13 TTC38 TTC9B TTC9C TTPAL TUBB3 TUBE1 TUBGCP4 TUFT1
TWNK TXLNA TXNDC12 TXNDC17 TXNIP TXNL4B TYK2 UBA7 UBALD1 UBAP1L UBAP2L UBE2A UBE2Q1 UBE2T UBFD1 UBN1 UCHL1 UCK1 UHRF1 UHRF2 ULK3 UNC119 UNC119B UNG UNKL
UROS USP19 UTP14A UTP25 VAMP1 VAMP2 VAMP3 VARS2 VASN VEGFA VEZF1 VIM VMA22 VNN1 VPS11 VPS26C VPS39 VSIG2 VWA5A WARS1 WDCP WDR26 WDR45 WDR53 WDR76
WDR91 WHAMM WNK4 WNT1 WRAP73 WSB1 XKR8 XPC XYLT2 YARS1 YBX3 YPEL1 YPEL3 YPEL5 YTHDF1 YWHAH ZBED11 ZBED3 ZBED8L ZBTB1 ZBTB21 ZBTB24 ZBTB34 ZBTB39 ZBTB43
ZBTB48 ZBTB5 ZC2HC1C ZC3H12A ZC3HAV1 ZCCHC3 ZCCHC9 ZDHHC24 ZDHHC6 ZFP1 ZFP36L1 ZFP69 ZFPL1 ZFTA ZFYVE19 ZIM3 ZKSCAN1 ZKSCAN2 ZKSCAN8 ZMYND10 ZMYND19 ZNF142 ZNF211 ZNF213 ZNF224
ZNF250 ZNF274 ZNF280B ZNF317 ZNF318 ZNF32 ZNF354A ZNF367 ZNF384 ZNF398 ZNF425 ZNF426 ZNF436 ZNF445 ZNF473 ZNF510 ZNF512 ZNF525 ZNF543 ZNF552 ZNF574 ZNF622 ZNF627 ZNF641 ZNF646
ZNF670 ZNF687 ZNF7 ZNF700 ZNF749 ZNF766 ZNF774 ZNF778 ZNF789 ZNF805 ZNF814 ZNF823 ZNF830 ZNF845 ZNHIT3 ZSCAN21 ZSCAN29 ZSWIM1 ZSWIM3 ZSWIM4 ZXDC

Down-regulated or lower (1555):
RAD51B, PHF6, MAPKAP1, ABCD3, SLC9A2, HOMER1, UBE2J1, LTN1, IMPA1, CETN3, MED12, COL24A1, DCLK1, ATRX, FARP2, COL4A5, GTPBP4, KRTAP11-1, IQGAP2, WNK1, CHD9, SEMA4D, SLX4IP, PHOSPHO2, PALS2,
NUP155, ARHGEF3, ADAMTS6, PRDM2, TAOK1, MRPL20, DMAP1, SLC35B4, KIAA1549, TARBP1, AEBP2, HNRNPLL, WDR44, ATP8A1, PRIM2, HSDL2, TUBGCP3, TTC23, TADA2A, AKR1B10, LGR4, RALGAPA2, NFAT5, PRMT6, TRAF3,
ITCH, CDK13, RAB11FIP2, NFATC2, BLNK, U2SURP, ST3GAL1, ARHGAP19, RNF214, PTPN2, PTPRJ, ELL2, VPS41, CNOT6L, ZDHHC21, ELAPOR2, PCDH15, KANSL1, STXBP5, FERRY3, RNASE3, CDKAL1, OSBPL3, DOCK8, MYSM1,
RPIA, LMBR1, TRMT61B, XYLT1, BBS9, ARHGAP18, LARP4B, GPR75-ASB3, ACTR3C, TTC7A, CHML, DNAJC3, SLC44A1, ZMYM4, NUMB, HEATR5B, TFRC, XPO7, TBL1XR1, MAPK1, RAD18, MIPEP, ELOVL5, CRTC3, ZHX3,
ADAM19, USP46, PIK3C2A, NEMP2, CEP170, PEX3, POLK, USP32, KHDRBS1, SLC2A13, FBXL7, CADM1, ARID2, TNRC6A, TNRC6B, BRD10, SND1, LAMC1, HELZ, RAB3IP, TSEN2, ANKS1A, TET2, STK33, FOCAD,
EPS8, DNAJB1, KLF12, PTPN13, KATNIP, SLC10A7, SENP7, PLEKHA2, SSH2, ITFG1, ECPAS, ANLN, TLK2, ENTPD7, PDE8A, KCNQ5, PKP2, FOXP2, NUP205, PHF20, SETBP1, SEMA3A, CAB39L, ATF6, SOBP,
TMEM131, EFL1, CAMK2D, LEPROT, DMXL1, DYM, HSPA8, LARP4, SLC25A32, UBE3C, UNC13B, SPICE1, ANKRD44, PLEKHH2, GDAP2, EPHA4, SNX13, WDR70, GPHRA, IFNAR1, DENND1B, DNAJC13, LRRCC1, CHD7, MAN2A1,
SAFB, ATG7, CWC27, FLII, SCN3A, USP13, RAP1GDS1, RALGPS1, USP9Y, PHF20L1, NEK7, EXOC6, UTP20, DOCK4, RNLS, DPY19L1, SLC30A7, DHX15, STIM2, RPS6KA3, N4BP2, BPTF, UGT8, PI15, TRDMT1,
UBR5, PHF14, PBX1, HSP90B1, DLGAP5, PRDM10, BAZ1A, EEA1, ACTR3B, EXT2, RACGAP1, TNS3, TASOR2, MFSD6, RBM6, ZRANB3, XPO6, TDG, CCL2, INTS9, CDS2, CCNB1, VRK1, PTPRZ1, FAR2,
SLC30A6, PPFIBP2, SWT1, MAPRE1, CHEK2, MAP4K5, USF3, PRKACB, ZZEF1, CDC14A, DPF3, TTC27, TRPM7, DIAPH3, REPS1, WDR7, MAP2K4, AURKA, CUL1, CARMIL1, MED13, TMTC2, NSD2, RBFOX2, HSPH1,
HYCC1, IWS1, MANF, GFM1, URI1, NDUFAF6, ARHGEF7, PMEPA1, MLLT10, PIAS1, SP4, CDK5RAP2, TUT4, TTC28, GARNL3, ZEB1, SNX30, EIF2B3, ZNF841, CNOT6, ATM, NSMCE2, SLMAP, WASHC5, CNKSR2,
RAPGEF5, SNX29, COPG2, ATP10D, GALNT2, SLC35D4, KIAA0586, HEATR1, PRMT3, ZNF277, PTPRC, YIPF6, LIN52, TAX1BP1, PUS7, RNF13, MED13L, ATE1, RUNX1T1, PPP3CC, DNAAF5, ANKRD11, DLG1, TRAPPC10, SLC25A13,
KIAA1328, FUT8, NCOA2, MIB1, LONP2, ACBD6, GABRA3, ERC1, RASAL2, HS2ST1, RPGRIP1L, AMBRA1, ZFAND3, IFT74, PHLPP2, RIC1, ZNF438, DHDDS, MNAT1, PUM2, JMJD1C, LRRC36, RAD54L2, LARS2, RNF216,
CCDC18, DCC, TAOK3, FBXL17, CAB39, DENND1A, DDR2, CUL3, USP9X, SRPK2, G2E3, ZNF236, LRRFIP2, CENPE, POT1, H1-0, NUP88, TEX2, KDM5A, MEF2C, CCDC50, KIF16B, STXBP4, SMURF2, TIMM23B,
PTPRG, MGAT5, PTPN4, KIF24, AFF1, GDPD1, FCHSD2, SMCHD1, FNBP1L, LRRC28, RBMS1, MECOM, AGAP1, CHD1, PHKB, ATG5, TMEM62, MAP4K3, SMURF1, NLK, RUMY4, STS, CAMSAP2, HSD17B4, PIBF1,
TMEM131L, AREL1, PPIP5K2, MTMR12, LIN54, CADPS, AP4E1, TRIP4, SLC39A11, PBX3, CIP2A, TMEM38B, CSNK1G1, PBX2, SCAPER, CKAP5, CEP83, ZCCHC4, RFTN1, HOOK3, UBE3D, GPATCH2, SLC5A3, SMARCC1, TTR,
PLEKHG1, AGK, NCKAP1, PDS5A, CLASP1, SNX27, VPS53, PEAK1, ATP11B, INPP4A, STRBP, CTNNA1, RABGAP1, SSBP3, LRRC8B, SEC14L1, CFAP44, RPS6KA5, SETD2, OARD1, CCNH, APAF1, FBXL20, TMTC1, E2F3,
LRCH1, OLA1, CLIP1, TBC1D9, ZNF827, BACH2, RASA2, SKAP2, LYRM4, ALMS1, VPS13D, ATP11C, ENTPD5, ATRN, NCBP1, ZNF804A, PHF8, DPYD, POU2F1, RBL2, ZFX, NDC1, SUPT3H, VKORC1L1, PICALM,
NUP35, TRIM37, RBM47, GLCE, CBL, PPFIA1, CCDC88A, RARS2, MAGI3, DCTN4, FAM168A, ZNRF1, EYA3, MYO1B, MSI2, GTF3C1, RBL1, KIFAP3, KIF11, BRMS1L, PRKCI, SPATS2, NRF1, NF1, ORC4,
ACSL4, TLK1, ZNF587B, GRB14, PIGN, PIAS2, ERLEC1, FER, FNIP1, SAP130, UBE2K, TAB2, PLCB1, ARL15, KLHL5, PIK3CB, EMB, HECTD4, SPPL3, NLGN4X, XPR1, AP3B1, HMG20A, CWF19L2, PIK3R1,
MEIS2, VPS13B, ZNF148, FMN1, TMEM117, SSR1, AFG2A, TRERF1, ONECUT2, PLS1, PARD3, MSH3, ARL13B, MGA, HNF4G, MAST4, GIGYF2, JARID2, MYCBP2, MRPS31, LRBA, EPC2, NUGGC, PDHX, SCAI,
FPGT, EXOC6B, RNFT2, MKLN1, PHF21A, ZWILCH, MBTPS2, SNTB1, MLLT3, TMEM135, MAT2A, UQCC1, MTMR2, AKAP11, SLC16A7, CLPB, BUB1, OSBPL10, FYCO1, ANAPC1, CCDC169, HIVEP1, TNPO3, KDM4C, FBXL4,
SLC20A2, PIP4K2A, PRKX, EXOC4, DIPK1A, GNA12, CENPI, NOL9, STIP1, DYNC1I2, MAN1A1, AP4S1, CHN1, STON2, GSAP, PPP1R12B, MYO1D, BTN3A3, INSR, THOC2, PRKCQ, ZNF407, RABGAP1L, FAM13B, GSK3B,
FNDC3B, NEDD9, SLC25A12, KDM1A, TTC3, CWF19L1, CENPF, CHCHD3, AKAP13, DIAPH2, MEGF9, DCAF17, KAT6A, MAPK8, CSPP1, UTP15, PIKFYVE, ZNF33B, SNX25, LMO3, SIPA1L1, PFKP, NAA15, CNOT4, RAB6A,
EYA4, PKN1, CDK8, USP24, BRCA1, USP7, STAM, SIPA1L2, ANO6, MARCHF8, SHANK2, IGF1R, KPNA3, TMEM161B, GFOD1, POU6F2, PIGU, ZNF101, LYPLAL1, INVS, MELK, TBCD, EYA1, BDP1, DIP2B,
MPHOSPH9, PTPN12, L3MBTL3, CLASP2, TRIM33, RB1, ELMO1, SEL1L, ARMC8, LMNB1, SIPA1L3, GAS2, CEP350, SUCLG2, ITPK1, PDLIM5, TRAM2, IGF1, DAAM1, SBF2, NIN, CEBPZOS, INTS2, DCBLD1, RAPGEF4,
R3HDM2, CYB5R4, NUP93, DENND5B, DOCK11, FOXJ3, USO1, RNF24, DTWD2, SLC23A1, CFAP73, HERC2, ABL1, LY75-CD302, LYN, CHRM3, MAPKAPK2, ARMH3, FMNL2, SLC71A2, APP, HYCC2, SEPTIN11, PPP3CA, PHTF1,
ZNRF2, SYK, DST, COX10, TAF3, PPP6R3, SPTBN1, UVRAG, UBE2R2, GPSM2, SNX12, BTAF1, NR3C1, PARG, PKP4, B4GALT5, IL1RAP, ATP8B2, GAB2, CERS6, TSHZ2, GALNT10, FAABTP, ANKRD28, ABI2,
NOTCH2, BTN3A2, UGGT1, SS18, ASCC3, TWSG1, TFCP2, TENT4B, BRWD3, ADSS2, SSBP2, ZCCHC7, SYNJ2, CUX1, FTO, SMUG1, ZFYVE16, MINDY3, CSNK1G3, BLTP1, MIA3, NPTN, RNGTT, NUDCD1, CHD6,
TEAD1, THEMIS, CPED1, RREB1, NLN, KDM6A, CRYBG3, QKI, BIRC6, EPS15L1, ZNF215, RPTOR, RAB31, AP1S3, FBXW7, LIMS1, TCF12, EXOC2, PLEKHA7, SYT1, LRIG3, SLC7A6, GALK2, JAK2, CD247,
EMSY, RAPGEF1, SASS6, CDC42BPB, KIF1B, ANKRD17, PACS1, RHBDD1, LNPEP, IRF4, TENM1, ABCC1, KCNJ6, BTRC, SLC6A4, CDYL, ARHGAP42, USP33, MCPH1, STAG2, EIF4E, ERP44, TXNDC11, RBMXL1, NCK2,
ZMYND11, SLC30A9, PCDHB16, GPRIN3, ACER3, GNB4, AHI1, AGPS, FSTL5, NFXL1, PLXNC1, SPATS2L, STIM1, RCOR1, NT5C2, NPEPPS, PARN, PDS5B, ZNF280D, KIF20A, DCAF1, KIF14, TTBK2, ABHD2, ALG6,
UBE2E2, MYO9B, STXBP6, FANCC, TYW1, SLC12A2, LMO7, CAPN7, RBM12, DTNA, MOB3B, MED27, RAVER2, AMMECR1, SLC44A5, OTUD6B, CDK17, DIS3L2, SAMD12, WDR59, RBM12B, KIDINS220, VOPP1, CTDSPL2, CD2AP,
DOCK7, EVI5, FOXN3, GFPT1, STK4, XPO4, ARHGAP35, CDON, USP34, PLEKHM3, SPOPL, RALGAPA1, DDX46, USP28, UBR1, RCL1, ADGRL2, CAMKMT, ZNF609, FBXW11, CMSS1, SUCO, CLCN3, IRF2, UTY,
PDGFRA, SMAP1, VAV3, PTPRK, PIK3AP1, NIBAN1, MEMO1, SEC24D, DHX57, RNF169, CEP192, GPD2, ELOVL6, CHST15, KIZ, SEC24A, SH3KBP1, SLC35D1, VWA8, ADAM10, LMTK2, MICU1, CENPP, PPP6C, KAZN,
SMIM8, MRTFB, NSD1, RELCH, TAF5L, MBNL3, GBE1, STYX, SCMH1, BMP2, PCGF3, ATP7A, IFT80, VPS54, TMEM200A, LRRFIP1, MOB1B, ZFP91, ZDHHC14, MINAR1, PIK3C3, CRACD, ADAM22, AQR, H3C7,
BRCA2, SYNE2, PAWR, ORC5, RSU1, DDX47, FKBP5, DROSHA, TPST2, GPATCH8, ELP3, STX17, ATL2, DHX35, FARS2, TBC1D5, ERCC6L2, PDE3B, ZMYM1, XK, IKZF2, APBB1IP, GOLM2, MOB4, GDNF,
NFIA, PRORP, RPS6KC1, WWP1, CLEC16A, CPEB3, NT5DC1, ASH1L, LRP12, SMG6, MTM1, WRN, RYBP, GLCCI1, ZSWIM6, RBMX, OXSR1, CUBN, RRAGD, TLE4, HSD17B12, MED6, CLOCK, NUP153, SHLD2,
PRRC2C, PTK2B, EPB41, THSD7B, PJA2, ZMYND8, TEX10, TNKS, CDK12, TRAK1, MTA3, G3BP1, CDK14, USP15, SEMA3D, SETD3, TRIM44, FCRL5, CASP8, UBE2E3, PLCL2, AGO3, STX8, BMP2K, RTTN,
DARS2, SYNE1, TANC1, NUP98, QTMAN, ZNF532, CAMSAP1, ATG4A, NCEH1, TRAK2, FAM171A1, CHST11, RAB3GAP2, OR51B4, VTI1A, FKTN, TRRAP, SMARCA2, CELF4, ATP2A2, TET1, USP25, AKAP7, MBD5, GTF2E2,
HDAC4, ST8SIA4, RBPJ, ATP13A3, CLINT1, NOL10, UBE3A, TMEM245, HSPA5, TASOR, EXT1, FCHO2, EHMT1, CDC42SE2, THADA, DENND5A, ESRRG, MICAL3, APPL1, OSBPL8, NCOR1, CEP135, TULP4, SCAMP1, ARB2A,
FNDC3A, HNRNPDL, CDK6, PUS10, USP48, IBTK, CLMN, GORASP2, PROC, HOOK2, ATAD2B, EHBP1, CCDC15, CCSER2, DAPK1, PPP3R1, AK1, ENAH, TCAIM, TANGO6, NFIB, COBLL1, KIF20B, RAB28, CDIN1,
GSTCD, ABI1, NCK1, XRCC4, UBL3, EPS15, PREX1, PARP8, ZNF638, RELN, GRIN2B, IPO11, LMBRD1, IPO8, UMAD1, RBM26, WDR45B, C2CD5, CNOT1, ITSN1, BICRAL, CD226, FAM20B, COA3, NEDD4L,
CASK, STAU2, UBR2, SLC8A1, TRIP12, HPCAL1, RASGRP3, CERT1, RAB8B, PUM1, NIPBL, PATJ, GNL3L, EIF2AK3, SNX24, PDPK1, WWC2, ACAP2, USP3, KNTC1, DISP1, PDSS2, RUMY2, ATP10A, ATP2C1,
MEIS1, PBRM1, SHOC2, GPR158, CORO1C, GLG1, NEO1, PKN2, BRINP3, ATP2B1, FRK, ANKH, SEPSECS, NCAPG2, TMEM65, ZDHHC17, AGFG1, POLR3B, CNOT2, ATXN2, PPP2R1B, TBC1D22A, PDIA3, TBC1D31, MON2,
ZNRF3, SATB2, BORCS5, ENOX2, TUBD1, STX18, NDFIP2, BCAS3, LARP1B, TGFBR2, CELF2, FAF1, PCNX1, UXS1, TTLL10, GAREM1, INO80, MTX2, TENM3, TOP2A, ARID4B, SEC24B, ARHGEF26, WAPL, CCDC6,
PTBP3, HNRNPR, GNG12, ASAP1, PPP1R12A, ARHGAP12, DNAJC1, DDX10, UBE2F, IKZF1, ROCK1, METTL15, MBNL2, GOLIM4, STK24, VEZT, TIMD4, CDH18, BUB1B, DIXDC1, HERC1, GNPTAB, LANCL2, ANKRD12, ELP4,
STRN, DOCK2, KLHL13, NSF, MYO6, PACSIN2, TSLIG3A, SRGAP2B, PAN3, GPHN, DZIP3, MCU, XRN1, SERPINA2, TRAPPC8, C2CD2, KCNN3, PRG2, TMCC1, ARHGAP11A, MRTFA, GOLGA4, LCMT1, C2CD3, NBAS,
RFX7, DCAF16, DCAF6, SP140, TMEM87B, MAP3K4, MIGA1, CCNY, XRRA1, MCC, TMEM168, GNB1, AAK1, SYNJ1, SEPHS1, PHF3, VPS8, AGTPBP1, CEP85L, COG5, NLGN1, EML4, CDCA3, SCAF8, ARHGEF12,
ERBIN, HDAC9, GRIK4, TYW1B, ITPR1, PPFIBP1, RBM27, SF1, MAN1A2, BLTP3B, KDM7A, TOP1, SEC23IP, TRIQK, FNIP2, FAM3C, PLEKHA8, GTF2A1, MMS22L, MACC1, JAZF1, MTMR6, CYFIP2, ADAM9, RAB3GAP1,
SPC25, SGMS1, DYRK1A, TMEM164, LCORL, KAT2B, EFNA5, CARD11, CEP20, PDE7A, TDP1, SLC25A16, TRAPPC9, WWP2, DENND3, ATP11A, NCOA1, COMMD1, SLC25A11, BCKDHB, SINHCAF, ACACA, MEF2A, CRY1, CPT1A,
SFPQ, RFX3, VPS13C, C1orf21, MALT1, ABL2, SENP6, ATF7IP, NFATC3, HBS1L, ASPH, SAMTOR, UTRN, ATXN1, SPAG9, PMM2, PRKCB, NUP62CL, PIP5K1B, SH3RF3, LTBP1, FAM117B, UCK2, ASCC1, ZMYM2,
PEX2, ATXN10, TMEM116, AKAP6, SOS2, TMEM182, RUMY3, CPEB4, TTC1, VPS50, CACUL1, RALGAPB, MTFR1, RALGPS2, HMBOX1, PCBP1, KAT6B, DDHD1, RAB2A, RUBCNL, PPP2R5E, PPP1R21, MAP2K5, ESR1, RAPGEF2,
SULF1, UBAP2, CUL5, HLCS, RHOBTB3, ZMAT3, SLC39A10, SHQ1, USP6NL, BBX, HIVEP2, BICD1, KIAA1958, SCFD2, ARFIP1, SRPK1, ROCK2, BRAF, SERAC1, MTDH, SFMBT1, ZFYVE9, CNST, ARHGEF39, KIF18A,
NAV1, FOXO1, ARFGEF1, MTR, UBE4B, KIF21A, FAM193A, TPK1, TASP1, DOCK9, ARIH1, CEP128, TGFBR3, TRIM24, MAST2, TPX2, ACVR1, PPHLN1, CDC73, SAMD8, UBE2G1, TAF2, KIF13B, TACC1, ARID1B,
CMIP, PPP2R5C, TBCK, LIN28B, IGF2BP3, CPSF2, SFMBT2, FUBP1, COL4A3, METTL25, MPZ, CDK19, ADGRL3, HIPK2, ASXL2, MAP4, PLAG1, MYLK, NEK1, ANKIB1, DEPDC1B, CARD16, ATP2B4, PLCG2, IDE,
UBE2H, PUM3, SPG11, CBFA2T2, UBR3, PALD1, TDRD3, SELENOI, NR6A1, BTBD9, NELL2, TJP2, ECT2, GABRB2, AKT3, BMPR2, CADPS2, UAP1, COBL, RNF111, RUMY1, TBL1X, LEF1, CHIC1, PRKAR2A,
SOS1, PDGFD, MBNL1, NSUN6, ITSN2, SDCCAG8, ETV6, KIT, BHLHE41, SPECC1, MTAP, DET1, ATP6V1H, SPIDR, FOXP1, METTL8, DGKH, TCF7L2, FGD6, GTF2F2, FBXO34, FRYL, ZFHX4, TAF4B, METTL23,
SRBD1, GLIS3, PSPC1, MYO9A, RSRC1, APOOL, MYO5A, EIF2AK4, TUG1, STRN3, RERE, MMP16, R3HDM1, NCOA3, SHPRH, ITGA4, OTUD4, SYNGAP1, PINX1, FBXL13, FNBP1, EIF4G3, CEP41, ZNF772, TP53BP2,
CREB3L2, MTREX, SRGAP2C, ABCB7, LRIG1, UGGT2, KNSTRN, AP1G1, LCLAT1, USP40, POLA1, NARS2, GMDS, HSPA1A, PARM1, UBE2Q2, PPP3CB, IREB2, SIK3, MARCHF6, PHTF2, LARP1, PSME4, SRGAP2, PLA2G4A,
HIRA, SLC12A6, SLC41A2, CREBBP, COL4A4, HIPK3, MARK3, TBC1D32, PPP1R9A, GAPVD1, LCOR, YTHDC2, FAM135A, MTUS1, REV3L, CELF1, KMT2C, FGD4, NEK4, CTNNBL1, VPS13A, UEVLD, PTCD3, JAK1, GPC6,
C8orf88, BCR, SEC23A, COG3, MAGT1, ALG14, CTCF, PALS1, KIF4A, PHIP, WARS2, PTPN1, NRXN1, DENND4A, EFCAB11, CAMK1D, OR51B5, STAU1, SLCO5A1, FHIT, ANKRD26, SGPL1, MFN1, PRR11, FMR1,
SPAST, RAPGEF6, CSTPP1, NSD3, ABCA1
